LJP005 BT20 24H-WH-4-025-0.12
Homo sapiens, Enrichr library LINCS L1000 Chem Pert

Set type: genes differentially expressed after treatment with a drug or compound
Resource: https://clue.io/

Up-regulated or higher (15):
- IGFBP2 (insulin like growth factor binding protein 2)
- H1-0 (H1.0 linker histone)
- SOD2 (superoxide dismutase 2)
- SFRP4 (secreted frizzled related protein 4)
- CST3 (cystatin C)
- CXCL10 (C-X-C motif chemokine ligand 10)
- APBB2 (amyloid beta precursor protein binding family B member 2)
- EVL (Enah/Vasp-like)
- TFF1 (trefoil factor 1)
- ALDH1A1 (aldehyde dehydrogenase 1 family member A1)
- HMGCS2 (3-hydroxy-3-methylglutaryl-CoA synthase 2)
- RHOV (ras homolog family member V)
- GALNT12 (polypeptide N-acetylgalactosaminyltransferase 12)
- UCHL1 (ubiquitin C-terminal hydrolase L1)
- TESC (tescalcin)

Down-regulated or lower (41):
- ADRB2 (adrenoceptor beta 2)
- ANXA3 (annexin A3)
- ATF5 (activating transcription factor 5)
- C4BPA (complement component 4 binding protein alpha)
- CADM1 (cell adhesion molecule 1)
- CAV2 (caveolin 2)
- CD44 (CD44 molecule (IN blood group))
- CSRP2 (cysteine and glycine rich protein 2)
- FN1 (fibronectin 1)
- GPM6B (glycoprotein M6B)
- GPRC5A (G protein-coupled receptor class C group 5 member A)
- HMGN3 (high mobility group nucleosomal binding domain 3)
- HOPX (HOP homeobox)
- IGFBP7 (insulin like growth factor binding protein 7)
- IL18 (interleukin 18)
- LMO2 (LIM domain only 2)
- MET (MET proto-oncogene, receptor tyrosine kinase)
- MICAL2 (microtubule associated monooxygenase, calponin and LIM domain containing 2)
- MT1E (metallothionein 1E)
- MT1F (metallothionein 1F)
- MT1G (metallothionein 1G)
- MT1H (metallothionein 1H)
- MT1HL1 (metallothionein 1H like 1)
- MT1X (metallothionein 1X)
- MT2A (metallothionein 2A)
- MYL9 (myosin light chain 9)
- NFIB (nuclear factor I B)
- PEG10 (paternally expressed 10)
- PLAGL1 (PLAG1 like zinc finger 1)
- RND3 (Rho family GTPase 3)
- S100A2 (S100 calcium binding protein A2)
- SERPINE2 (serpin family E member 2)
- SFN (stratifin)
- SLC39A8 (solute carrier family 39 member 8)
- SPP1 (secreted phosphoprotein 1)
- STK17A (serine/threonine kinase 17a)
- STOM (stomatin)
- TNS3 (tensin 3)
- TPM1 (tropomyosin 1)
- TUBB6 (tubulin beta 6 class V)
- WWTR1 (WW domain containing transcription regulator 1)
